IFI16
Homo sapiens, CM4AI KOLF21J CRISPRi Gene Perturbation Atlas, Harmonizome

Up-regulated genes (263):
TTC16 SMURF2 KIF1A OLIG3 YES1 ADCY4 OR14A16 DBH C1QL2 DLK1 GP1BB CLEC12A TAF5 DIP2B GNRH2 RNF41 CLK2 FBRS RNASEL C10orf105 CFAP184 TEKT2 ATG4A KCNS1 PCDHGA11
COL4A5 TREX2 TBC1D3B DCAF11 GLRX5 PDCD1 SHD MOB3A ZSCAN29 C3orf80 CNOT8 ADRB1 VSTM1 CRYGA GPRC5D WFIKKN2 PRSS36 TBC1D3L SAG STRIT1 YIPF7 CSGALNACT1 RPS6KA3 OR13G1 GAS7
HCFC1 SFRP5 NAF1 TMEM236 NXN GUCY2F CLCA2 SLC26A11 TMEM11 PGLYRP1 LOC124904942 L1CAM CLEC4D TMEM196 FCN3 LCN12 GRIPAP1 ROPN1L RPL37A TSHR ILK NCAM2 SLC2A7 BHLHA15 BLNK
AMER3 EIF3K GJC2 BNIP2 EXOC3L4 MYOZ2 LGI1 GP1BA MPL CDK7 MEIG1 ACSM4 ANGPTL3 ZNF277 BLK PPP5C COL20A1 AGTR1 TTLL2 TPR MSR1 GNAT2 ZBED6 FAM221B KCNA7
SHISA8 PHACTR3 GRXCR2 TMEM214 ATP1A4 DEFB134 CLEC4A LYVE1 PCDHB9 GSTT2 CNTLN PDCD1LG2 NELFA GREM1 PAQR3 STX11 ADCYAP1 SNTG1 NRIP3 OR2A12 VN1R1 MRGPRX2 SEMG1 ALPK2 PKD2L1
SRGN COL6A5 CNDP1 PRICKLE4 SULT1B1 ABI3BP PLAAT4 SPSB1 PCDHB10 MYMX CYP3A4 DHX29 NGFR DPP10 TMEM86B IZUMO4 CPLX3 NANOGNB ASTL ZNF761 PCMT1 RGS8 TMEM272 HRG ACE2
METRNL DDX47 CCDC138 SDHC MCFD2 C1QTNF8 ERAP2 GCGR MR1 LRCOL1 CELA3B FCER1G FKBP2 ERMN ZNF25 UGT1A8 IER5L CD160 SNX32 GPR142 CLDN14 CBY2 SCN11A CLDN9 C6
BTBD8 SLC39A12 PLA2G5 CRB1 CXCL2 AIRE SPDEF ELF5 TEX13C CCDC152 CD68 CIMAP2 EHBP1 C7 OLFM4 IL17REL NOLC1 PSCA PRR13 FAM180A H4C14 NWD2 KLK14 IL5 RHAG
CASP4 LRRC24 GTPBP4 TNFSF10 BRICD5 NES COMT SERPINB3 INSM1 PADI3 SLC25A28 C17orf114 MYO3B CHADL VSIG1 TMEM176B CCDC190 SERPINC1 TMPRSS11D CACNA1D LOC122526780 ATP5MF ADRA1A ZP2 ANKRD50
ZBTB49 NHS GPATCH8 HIVEP1 PLCD4 MRPS22 LRRC74B P2RX6 RALGPS2 PPA2 TYK2 CTDSP2 DMXL1 ADAMTSL5 PDILT CES3 SLFN12L SRRT FMOD RBBP8NL CSF1R ST8SIA4 SLC5A7 STXBP4 SPMIP9
FOXA2 SCNN1D SAMD7 CAPN11 CFAP206 CAMP PNPLA8 RAB11FIP1 COX10 NRN1 NDUFA11 TNFRSF1B SLC44A5
